# KU-C104230

Organism: Homo sapiens
Source: Enrichr library LINCS L1000 Chem Pert Consensus Sigs
Set type: genes differentially expressed after treatment with a drug or compound
Resource: https://maayanlab.cloud/sigcom-lincs/#/Download

Up-regulated or higher (246):
S100A8 COL6A2 SPON1 PPFIA1 ZNF22 LEF1 ZSCAN16 CD59 CDC42EP3 SOX10 KRT7 OSR2 TMPRSS3 HMG20B KRT14 PSAT1 PERP NMT2 S100A10 NUP85 SFRP1 ZFP36L2 ARHGEF10 RCAN1 G0S2
MATN2 NXN DSP C1S ID4 CLDN4 COL18A1 MRPL15 NDRG2 PFN2 MAOB ENO2 ENAH IRF6 GIPC1 PLSCR3 RGCC RRS1 LMOD1 PUF60 TRPS1 ALDH1A2 MMP9 CAPZA2 TNC
CNN3 SMC1A GZMA TYR TGFB1I1 CXCL13 PLS1 KRT18 MT1G ASNS PTGS1 ACO1 EGR3 SORBS1 EEIG1 TBCD TNS1 CXCL9 C1R RAB38 TCL1A TPD52L1 F2RL1 TGFBR2 ASRGL1
A2M MET NECTIN3 SERPINB9 NT5DC2 NKG7 NCAM1 MBP CD38 CLNS1A KLK5 CLPX HIP1R CNN1 KIF14 ZNF586 POU2AF1 MRPL58 SELENOW ABLIM1 GABBR1 CRABP2 MT1E MRPL12 SERPINB4
CDH1 CD8A DLD KDM6A SLC7A1 CP PEG10 TAX1BP3 CHD1L CD9 SMTN RHOB ZCCHC24 CHI3L1 FAM162A LTB IGF1 GPM6B AKAP7 HLA-DQA1 ACP6 SIRT3 P2RY14 PDLIM4 LRIG1
CX3CL1 IRF8 ELP1 F12 ZNF277 ADAMTS1 NDRG1 CD2 IDH3A ALDH2 IDO1 LMO4 RNF128 SERPING1 SCGB2A1 PRKAR2B SERPINB5 EPHX2 PALMD ATP6V0E2 CCL19 FXYD6 MYC TXNDC9 MRPS7
DEPP1 COG2 DLGAP5 GUCY1A1 KLK6 UVRAG ARHGAP29 EIF5B KRT15 CORO1C HEPH MT1H LTBP3 ATP2B4 GNLY GBP2 PTGS2 SMCO4 ARAP2 ECI2 CHI3L2 HOOK2 MT1F GZMK SPINT2
AMDHD2 FPGS TOP2A MRPS16 NPY TIAM1 GBP1 BHLHE41 PALLD SLC25A4 KCNK1 JCHAIN MT1HL1 GZMB CKB NUDT11 CHST2 MT1M ANP32E FBLN1 CHAC1 BMP4 ST6GAL1 PCP4 NOL11
TMEM126B MT1X HOXB6 MMP12 GEM RIMS3 ANXA5 S100A14 CDH3 CAST CAMK2N1 RAB20 CCN3 FCER1A APOD TAF15 SPON2 GZMH GALNT3 VEGFA CSRP1 CORO1A ZNF33B TRMT11 ABCB1
C3 FIS1 TFAP2C TCN1 GAS6 HMGCS2 SLC30A1 TMEM177 GABRP ADAMDEC1 ANO1 KLF10 EPHA3 TIMM9 KCNJ8 KRAS RGS2 KCTD5 ISG20 PMEL VTCN1

Down-regulated or lower (247):
CEACAM6, CIAPIN1, FOSB, CCNG1, GPSM3, PDIA3, NPL, GALNT6, SLCO3A1, PLAC8, IPO13, CNR1, IDI1, RAC1, MAF, GPRC5A, DACH1, CDH11, CD302, SPRED2, CASP10, TMEM230, NR2F6, IRAK3, TCTA,
SDC2, TLE4, STAR, MUC5B, PDGFC, TWIST1, DDX3Y, MAB21L1, NME5, PLXNB2, ST18, TSPAN8, HAT1, TCTN1, LIMCH1, TOX3, SPARC, PTHLH, MKNK2, HSD17B11, NUP50, MUC4, IRS2, CITED2, COL10A1,
TMX4, AHCY, CPB1, FDPS, DNAJA1, INSM1, STC1, RBM39, PDE4D, PTPRN2, EIF1AY, PGC, HBD, DLK1, CHGB, SYNC, CALCRL, SNRPG, DLX2, TNFAIP6, SOBP, NDNF, MAB21L2, KCTD12, HBB,
ACAT2, INSIG1, PHF20, PPP3CA, OLFM1, CTSS, POLR2I, PIP, CYP51A1, IL6ST, TFPI, SFTPA2, PTX3, ABCC5, KCNJ15, GMPS, LGALS3, TFRC, USP9Y, SLC16A4, FCGR2A, ADH5, LMBRD1, DYNLL1, REL,
COL7A1, GALC, LMCD1, SH3GL2, SQLE, NLGN4X, OLR1, HSPA8, MPO, DAPK1, SLC39A8, CUL3, HSPA5, TFCP2L1, RASSF2, HSP90AB1, DEFB1, YWHAB, ADCY9, MSMO1, STATH, NSDHL, GNAS, DHRS2, HMGCS1,
MAT2A, FKBP14, EIF4G2, CSTA, HSPB8, MYL6B, RAB11FIP1, PCYOX1, TGFBI, DNAJC12, PLLP, G6PD, LMO2, PCNA, CD4, TENT5A, PRPF4, COL4A6, BSG, TIMP1, SFTPB, BASP1, DPEP1, SOHLH2, GUSB,
RPS4Y1, NEBL, OSER1, NAAA, STK10, HEG1, EDN3, HNRNPH1, SFTPC, MUC5AC, GATM, SLC11A1, GASK1B, SLC75A1, TBC1D9B, TLR4, NOSIP, GGT1, RCBTB2, OPHN1, RPN2, ERGIC3, RETREG1, ANOS1, EIF4G1,
GSTM3, MAP1LC3B, JAG1, GTF3A, ERG28, CLTB, EIF3G, WIF1, CSF3R, TRIM36, PCSK6, ARHGEF18, WNT5A, PARM1, HAL, TMBIM6, SIM2, PNMA2, PAN2, LGALS3BP, SRSF6, PCBP2, TSPAN31, KCNJ16, RAB5IF,
C5AR1, CLEC3B, ALDH3A1, AHR, HMOX1, CES1, COLEC11, SAR1A, RRBP1, MSLN, VPS28, FBXO11, CYTL1, SNAPC1, OPN3, KDM5D, RHOBTB3, SGK1, RNF167, POPDC3, SRPRB, PLPBP, PTGES, CELSR1, CD99,
UBE2D3, MSMB, TIPARP, PTPRK, HSPH1, CYP1B1, SPAG6, IL6, SORL1, HSPA1A, CTSE, PTGER2, DMBT1, FNBP1, HSPA6, MN1, DLC1, WWC2, F8, SLC22A4, BPIFA1, PLIN3
